Mirna-Mediated Argonaute 4 Cnot Shrna-Seq GSE108798 1
Mus musculus, Enrichr library RNAseq Automatic GEO Signatures Mouse

Study: GSE108798
Set type: genes differentially expressed between conditions of a GEO RNA-seq study

Up-regulated or higher (250):
1700024B05Rik, Abcb1a, AC132444.6, AC133095.2, AC168977.1, AC182748.3, Ada, Adcy2, Adgrl3, Aebp2, Ajuba, Alyreffm13, Alyreffm14, Alyreffm15, Alyreffm16, Alyreffm17, Amotl2, Ankrd13a, Anks1b, Ap1s3, Apob, Apol8, Arap2, Arf2, Arhgap10,
Arhgap35, Aspa, AU015228, Brd2, Btg2, C4b, Cacna1s, Caps2, Ccn1, Ccn2, Cdhr18, Ces2e, Ces2f, Ces2g, Cited4, Clca2, Clca3b, Cpeb2, Cpz, Csmd2, Cwc22, Cwc22rt1, Cwc22rt2, Cwc22rt4, Cwc22rt5,
Cwc22rt6, Cwc22rt7, Cxxc4, D630023F18Rik, Dcaf12l1, Dcdc2c, Ddi2, Ddit4l, Ddx39b, Dennd1b, Dhtkd1, Dnaja1, Dnajb1, Dnajb5, Dpp9, Dynlt2a2, Edn1, Efnb2, Eif1ad13, Eif1ad3, Eif1ad7, Eif1ad8, Eif4a3l1, Eif4a3l2, Enox1,
Ets1, F8, Fam107b, Fam124a, Fat1, Fbn1, Fermt1, Fgfbp1, Fgfr2, Focad, Foxo3, Fsd1l, Glrb, GM10722, Gm11218, Gm12183, Gm13722, Gm15459, Gm16478, Gm17131, Gm17132, Gm21035, Gm21037, Gm21149, GM21293,
Gm21542, GM21897, Gm3052, Gm3072, Gm37102, Gm38356, Gm42669, Gm42857, Gm42927, Gm43540, Gm44715, Gm45038, Gm45105, Gm4782, Gm5281, Gm5576, Gm8711, Gm9621, Gm9742, Gpx3, Gria3, Gsto1, Hecw2, Icosl, Id2,
Ift80, Inpp4b, Ipo13, Irak3, Irs2, Jph2, Jun, Kalrn, Kansl2, Kctd12, Kctd8, Klf6, Klhl26, Kmt2d, Lamtor3l, Lats2, Ldlrap1, Lipo3, Lonrf1, Lrpap1, Ltb4r2, Magel2, Man2b1, Matn4, Mb21d2,
Mdga1, Mdm2, Mgll, Mllt6, Mmp15, Mplkipl1, Ms4a10, Mtcl3, Mycbp2, Nelfa, Neto2, Neurod1, Nkx2-9, Npr3, Nrg1, Obox4-ps28, Obscn, Or51ab3, Or6c5c, Pcdh19, Pclo, Phlda1, Pign, Pkhd1, Plagl1,
Plk2, Plppr1, Plxdc2, Pmaip1, Pou4f2, Ppm1f, Pramel16, Pramel19, Pramel31, Prdx6, Prex2, Ptpn14, Rab23, Rab3c, Rap2a, Rap2b, Rapgef4, Rb1, Reg2, Reln, Rgs14, Rims2, Ripk4, Robo3, RP24-152F23.1,
RP24-351P7.8, Rras2, Rtkn, Sack1h, Sall3, Spp1, Sgsm3, Slc25a20, Slitrk5, Spopfm2, Spta1, Sycp1, Taf1c, Taf4b, Tcstv2b, Tdpoz3, Tdpoz4, Tex15, Tex19.1, Tgm1, Thbs1, Tmc5, Tmem72, Tmem92, Tnfrsf22,
Tpk1, Trio, Trp73, Trpv3, Ttn, Ubc, Ube3b, Usp17lc, Vgll3, Vmn2r55, Wapl, Wdr64, Zbbx, Zdhhc21, Zfp352, Zfp365, Zfp488, Zfp560, Zfp697, Zfp868, Zscan4a, Zscan4c, Zscan4d, Zscan4e, Zscan4f

Down-regulated or lower (250):
Pecam1, Itpr3, Hap1, Prdm1, Slc17a9, Fam199x, Rcn3, Scd2, Fxyd6, Fcgrt, Itgb3, Zfp521, Prtg, B4galt1, Vegfa, Fads1, Pcsk9, Slc44a2, A4galt, Slc29a1, Slc16a3, Slfn9, Mcf2l, Gjb3, Fads6,
Ano9, Pomk, Dnajc22, Fzd7, Obsl1, Fads2, Galnt7, Notch4, Fgf1, Acsl3, Lefty1, Ergic1, Atp1a3, Susd2, Liph, Tyro3, Aspm, Tm7sf2, Zyg11b, Lrrc2, Plxdc1, Lamp2, Arhgef2, Rnf157, Sfrp1,
Laptm4b, Trf, Emb, Kcnb1, Slc23a2, Pdk1, Mt2, Aldh1b1, Lima1, Fam234a, Caprin2, Tmem231, Alg6, Msi1, Igsf3, Slc6a6, Slc2a3, Fut9, Mavs, Sema4g, Mgat3, Ly75, Tmem63a, Bri3bp, Camk2n1,
Pttg1ip, Tgm2, Msmo1, Sipa1l2, Qprt, Scarb1, Pltp, Ctsb, Dtx1, Unc13a, Gm12366, Tgfbi, Lrp5, Matcap2, Tead4, Cd276, Slc31a1, Nos3, Abcc1, Plag1, Atp1a2, Amer1, Shfl, Sema6c, Ifi30,
Lrrc34, Soat1, Ybx2, Gpr162, Hdac7, Lrrc31, Trim56, Hexb, Tspan14, Crebrf, Slc1a4, Phf10, Elovl7, Fetub, Lpcat3, Pck2, Patl2, Kank2, Itgav, Pdzd7, Megf11, Npc2, Slfn8, Lrp8, Arsa,
Lgr4, Atp7a, Ctsa, Gm10045, Myh14, Spata31d1a, Lgmn, Il17rd, Primpol, Abca1, Fbxo10, Fat2, Mt1, Srebf1, Paqr8, Prickle2, Gusb, Tnfsf13, Insig1, Grin1, Ptgfrn, Elavl2, Adgrg5, Peak1, Rfx5,
Mlxipl, Pmel, Cmah, Zdhhc18, H6pd, Ablim2, Aplp1, Scd1, Ank3, Tnfrsf1b, Slc12a7, Prex1, Slc20a1, Trpm4, Idh2, Tecr, Enpp3, Cspg5, Cyp51, Cmklr1, Lbr, Alpl, Naga, Scpep1, Adgrd1,
Pik3c2b, Il6st, Coro2b, Ebp, Capn5, Ephb4, Gm19680, Igsf8, Cabp1, Lefty2, Hmgcr, Rbms2, Slc68a1, Gjb5, Gbgt1, Eno2, Gcnt2, Niban1, Akap12, Acsf2, Mmp14, Slc52a3, Ap3b2, Kank4, Ank1,
Abca7, Abcg1, Furin, Slc12a6, Ceacam1, Nfatc4, Ece2, Elmo1, Usp11, Utp14b, Pitpnc1, Sting1, Cenpv, Pcdh1, Sorl1, TAZ, Sptb, Plod1, Adamts14, Pla2g7, Ldlr, Itgb7, Prss8, Stk38, Mansc1,
Gm2a, Pianp, Pipox, Clip1, Cripto, Cnot12, Bahcc1, Arhgap45, Fgf4, Ezh1, Naaa, Uaca, Mov10, Nhsl2, Adam19, Prx, Dennd3, Txndc12, Lhfpl7, Apoe, Helz2, Gabrp, Arvcf, Mmp11, Syngr1
